Organism: Homo sapiens
Source: Enrichr library LINCS L1000 Chem Pert
Set type: genes differentially expressed after treatment with a drug or compound
Resource: https://clue.io/

Up-regulated or higher (41):
- PCP4 (Purkinje cell protein 4)
- RAPGEF5 (Rap guanine nucleotide exchange factor 5)
- HPGD (15-hydroxyprostaglandin dehydrogenase)
- ASPN (asporin)
- STEAP1 (STEAP family member 1)
- ZNF185 (zinc finger protein 185 with LIM domain)
- SFRP4 (secreted frizzled related protein 4)
- DENND2D (DENN domain containing 2D)
- PPFIBP1 (PPFIB scaffold protein 1)
- ACKR3 (atypical chemokine receptor 3)
- ASNS (asparagine synthetase (glutamine-hydrolyzing))
- EMX2 (empty spiracles homeobox 2)
- MAPT (microtubule associated protein tau)
- SPARCL1 (SPARC like 1)
- LTBP4 (latent transforming growth factor beta binding protein 4)
- CD27 (CD27 molecule)
- LTB (lymphotoxin beta)
- TIMP3 (TIMP metallopeptidase inhibitor 3)
- CCL20 (C-C motif chemokine ligand 20)
- MTUS1 (microtubule associated scaffold protein 1)
- SERPINF1 (serpin family F member 1)
- LAMC2 (laminin subunit gamma 2)
- LGR5 (leucine rich repeat containing G protein-coupled receptor 5)
- EFNB2 (ephrin B2)
- GLS (glutaminase)
- AOC1 (amine oxidase copper containing 1)
- MAN1A1 (mannosidase alpha class 1A member 1)
- COL14A1 (collagen type XIV alpha 1 chain)
- FASTKD5 (FASTK mitochondrial RNA regulator 5)
- PLA1A (phospholipase A1 member A)
- PRSS2 (serine protease 2)
- LGALS3BP (galectin 3 binding protein)
- COMP (cartilage oligomeric matrix protein)
- TSPAN7 (tetraspanin 7)
- PTGDS (prostaglandin D2 synthase)
- MAL (mal, T cell differentiation protein (MAL blood group))
- MFAP5 (microfibril associated protein 5)
- ERG (ETS transcription factor ERG)
- LAMB3 (laminin subunit beta 3)
- TNS1 (tensin 1)
- FLRT2 (fibronectin leucine rich transmembrane protein 2)

Down-regulated or lower (62):
ACSL1, ADM, ARL4C, AURKA, AUTS2, BCL6, CA12, CADM1, CCNE2, CCNF, CDC20, CEBPB, CRABP1, CXADR, CXCL11, DDIT3, DDIT4, DKK1, EIF5, ELF5, FZD7, GABRP, HMGCS1, HMOX1, HOXA5,
IGHM, IVNS1ABP, JUN, KIF20A, KLF5, KLF9, KLHL9, LAP3, LMO4, LY6E, MARCKSL1, MCL1, MT1X, MYBL1, NAMPT, PCNA, PDE4B, PHLDA1, PROM1, RARRES1, RBPJ, RRAS2, S100P, SALL1, SFRP1,
SIX2, SLC16A3, SMAD3, SOX10, SOX4, SOX9, TCN1, TFAP2A, TLR4, TRPS1, VCAN, WEE1

Set: LJP006 HS578T 3H-PHA-793887-0.37
